Gene set: AXL knockdown 96h HT29
Species: Homo sapiens
Database: Enrichr library L1000 Kinase and GPCR Perturbations
Set type: genes differentially expressed after knockdown, knockout, mutation or overexpression of the named gene
Resource: https://clue.io/

Up-regulated or higher (300):
ABCC5, ACTG1, ACTR5, ADAM22, ADAM8, ADARB2, AGGF1, ALB, ANKRD7, APBB1, APPBP2, ARF5, ARHGEF10, ARL4D, ART3, ASPSCR1, ATOX1, ATRAID, AVEN, BIRC3, BRD3, BTN2A3P, C19orf53, C2CD2, CALCB,
CAPN11, CAPN6, CAPRIN2, CBLB, CBX2, CCDC15, CCDC57, CCT6B, CD68, CDC42EP1, CDKAL1, CDKN1A, CDKN2D, CDS1, CEP164, CFAP44, CHRNE, CHST11, CLSTN1, CLTC, CMKLR2, CNOT8, CNTN5, COLGALT2, CPLANE2,
CPLX2, CPSF4, CREM, CRIPT, CRX, CRYBB1, CSAD, CT62, CTSO, CXCL14, CXCL5, DCAF13, DDX43, DELEC1, DENND5A, DNTTIP2, DOCK6, DOK5, DRICH1, DTNB, DUSP14, DYRK3, EDEM2, EGOT, EGR4,
EIF1, EIF4EBP1, EIF6, ERCC3, ERF, ERO1A, ETV2, F3, FAM107A, FAM193A, FAM216A, FAM53B, FBXL5, FBXW11, FGF8, FLI1, FMNL1, FN1, FTL, FZD5, GAB1, GABARAPL3, GABRD, GAS8-AS1, GIPR,
GK3, GLRA1, GOLGA8H, GPX7, GRIK1, GTF3C4, GTPBP10, GUK1, HABP4, HCFC1, HCG4, HDAC2, HDAC4, HECTD4, HK2, HLCS, HMGXB4, HOXA4, HOXC8, HOXD12, HOXD9, HSPE1, IFNGR1, IFT74, IGLV1-40,
IGSF1, IKZF3, IKZF5, IL5RA, INPP4A, IP6K2, JMJD6, JUN, KAZALD1, KCNC3, KCTD7, KHDC4, KIAA0509, KLF5, KLF6, KLRC3, LAG3, LAMA5, LINS1, LIPG, LOC100272228, LPCAT4, LRIT1, LRP10, LRP12,
LRP8, LRRC1, LUC7L3, LY9, LZTS1, MAGEC1, MAMLD1, MAP1LC3C, MAPKAPK2, MAPRE3, MDFIC, METTL8, MMP25, MOCS1, MPC2, MRGBP, MRPS18C, MYO1A, N4BP3, NAA80, NABP1, NDUFV1, NOL12, NPC1, NPDC1,
NPHP4, OAZ3, OBSCN, OCLN, OGT, OMP, OR7A17, OSTM1, P4HA2, PCOLCE2, PDE12, PEX16, PEX19, PFKL, PKD2L2, PKDREJ, PKNOX1, PLCE1, PMAIP1, PNLIPRP2, PNN, PNPLA3, POU2F3, POU4F3, POU6F1,
PPP1R2, PPP4R4, PRDM1, PRELID3B, PRKAB2, PRKAG2, PRKD1, PRKDC, PSMC4, PSMD5, PTGFR, PTPN6, PTPRC, R3HCC1L, RAB27A, RAB31, RAB6A, RAD51, RAG1, RASA3, RELB, RFX1, RHOA, RIMS1, RPL13,
RPL24, RPL36, RPRD1A, RPS26, RTEL1, SCARB1, SEC24D, SIGLEC9, SIRT5, SLC1A3, SLC1A4, SLC25A44, SLC35A5, SLC39A6, SLC5A12, SLC6A2, SLC9A7, SLPI, SMARCA4, SNHG20, SNTG2, SOS2, SOX12, SOX18, SPATA31C2,
SPATA6, SPP1, SRSF3, SUGP2, SYN2, SYNPO, TBC1D22B, TBL2, TBX1, TEX13A, TFE3, TGM2, TJP1, TLL2, TM4SF20, TMEM151B, TMEM156, TMEM267, TMLHE, TNIK, TNNT2, TOPORS, TPRA1, TRBC2, TRGV5,
TRPA1, TRPC4AP, TTC3, UBR4, UBXN4, UNC13A, UNC5B, UPK3B, USP24, VWA7, WNT8B, YARS1, YIPF1, ZBED4, ZC3H15, ZCCHC14, ZFP36, ZFR, ZMAT4, ZNF227, ZNF44, ZNF614, ZNF675, ZNF711, ZNF813

Down-regulated or lower (300):
ABCC1 ABTB2 ACSM1 ADD1 ADRB1 AFDN AFF4 AGFG2 AGO1 AGXT ALOX12P2 ALOX5 AMBN ANKFY1 ANXA5 AP3M2 ARHGDIA ARHGEF15 ARMCX4 ARSJ ASPM ATF5 ATG5 ATP1B4 AVPR1A
BAGE BCAM BET1L BICD1 BICD2 BTBD2 BTN2A1 BTRC BUB3 C1QA CALCRL CAPN1 CAPN10 CAT CBFA2T2 CCDC170 CCDC33 CCNB1 CCNC CCNT2 CD2AP CD4 CDC25A CHAT CLEC1B
CLSTN3 CNGB3 COL4A4 COLEC10 COPS5 COX7A2L CPA3 CREB1 CREBBP CRHR1 CRHR2 CSF1R CSTF2 CTNNA3 CTNND1 CXCL11 CYB561 DAGLA DDB1 DDX1 DDX21 DDX51 DES DIO3 DNAI4
DNAJC17 DNASE1L2 DPEP2 DPY19L4 DSCC1 DUSP21 ECE1 ECHDC3 ELK1 EPHB2 ERC2 ERGIC2 FAM32A FAN1 FASTK FBXL18 FBXO21 FDX1 FEZF2 FLJ42627 FOXC1 FSTL4 FZR1 GATC GHRHR
GINS1 GLRA2 GLS2 GNAT1 GPR176 GPR27 GPR3 GPR31 GREM2 GRK3 GSTCD GSTT2 GTSE1 GYPE H2BC15 HACD3 HADH HARS1 HCG9 HDGFL3 HFE HHLA1 HMGB3P1 HNRNPA0 HNRNPH1
HNRNPK HOMER2 HOXB8 HTR1D HTR4 IAPP IFNA1 IFNAR1 IGH IGHG1 IRS4 ITPR2 KCNC4 KCNE2 KIF3C KIR2DL1 KIR2DL3 KPNA1 KSR1 LBR LILRP2 LOC100131825 LOC440792 LOC647070 LPAR4
LRRC36 LSM5 MAG MAP2K7 MAPK11 MAPT MAST2 MEAK7 MEP1B METRN MIA2 MLH1 MLYCD MOGAT2 MPL MRM2 MRNIP MSH6 MTOR MTUS1 MYH11 MYO3A MYO7A MYOZ1 MZT2A
NBR2 NCOA2 NDST1 NFKBIL1 NFRKB NHLH2 NIT1 NLRP2 NR2F6 NRF1 NYNRIN ODAD2 OR10H2 PACS1 PARP16 PARP2 PCDHA2 PCDHA5 PCDHB1 PDAP1 PDCD1 PDE6A PDPR PGRMC2 PHTF2
PITX3 PLA2G6 PLEK2 PLEKHS1 POLE PPIEL PPIL6 PPY2P PRDM14 PRIM2 PRKAR2A PRPSAP2 PRR34 PRY PSG9 PSMC1 PTCD2 PTK7 RAD54L2 RAN RARG RASSF9 RBM3 REEP2 RFC1
RGS6 RNF17 RNF208 RPL27 RPL7A RPLP1 RPS10 RPS24 RPS3A RPS6 RRAGD RSPH6A SAG SEC14L4 SEC61B SETBP1 SGF29 SHPK SLC10A1 SLC25A17 SLC26A1 SLC27A5 SLC28A2 SLC35F2 SLC35H1
SLC5A7 SLC6A3 SLC6A4 SLCO1B1 SMPDL3B SMR3A SNCG SNX29P2 SOX2 SPIDR SPIN2A SPINT2 ST14 ST3GAL5 STUM STX2 SUMO1 SYDE1 SYT2 TAF6L TAL1 TFEC TM4SF5 TMEM109 TMEM143
TMEM50A TMEM74B TMSB4Y TPT1 TRIM46 TSG101 TUB TUBA1B UBE2C UPK1A USP29 USP49 UTP14C VAMP5 VSX1 WASHC5 WDCP WDR62 WIZ XRCC3 ZFTRAF1 ZNF287 ZNF3 ZNF408 ZWINT
